Organism: Homo sapiens
Source: CM4AI KOLF21J CRISPRi Gene Perturbation Atlas, Harmonizome

Up-regulated genes (324):
CTBP1 H4C3 BTN3A3 ALDH1A3 H2BW2 REP15 RPP30 EFCAB5 SLC3A2 RPL30 RAD51AP2 ANKRD33 MYOCOS MSR1 PRDX5 RFC4 ZNF454 LRP2 CTH UBE2QL1 NAGLU MATCAP2 COA1 FLVCR2 RENBP
FGF21 HIVEP3 PRIMA1 PLIN4 NOMO2 TMEM31 CDH9 SMPDL3A EIF5 PRRT1 TIGD2 CDH8 ADAM9 SCN1B APOBEC2 MON2 TMEM61 WIF1 INHBC RPL18 NUP42 SCYL3 SNRPA1 FBXO15 KLF4
RNFT1 PHLPP2 NDUFB7 ERICH6B RGPD3 MEIS2 CCT8 RPL32 RPS14 LTBP1 KCNIP2 VBP1 TRPC1 KCNQ4 STX6 ANAPC2 ME3 AIMP1 TEX52 CYGB MSANTD7 SNX21 SPTLC3 TEX11 NSD1
ABCA1 PCDHA11 CITED1 LURAP1L FBXW9 CD70 TM6SF1 MMP28 XBP1 SULT1A1 ZDHHC7 WDHD1 TFAP2E CARD8 CDH10 TXNL1 LIMCH1 ERP29 DIPK1C CDAN1 RHPN1 TOMM20 EFTUD2 CD52 AZIN2
CD28 WNT5B DIO1 OCA2 PLK5 ACE C6orf52 MFSD11 RGPD6 ZNF554 FOS MDP1 FBLN1 UBR1 MLANA EPS8 STBD1 TRIB3 IRAK2 PROM2 DDT ERICH5 DCDC2B SIRPB2 APOBEC3B
IL5 SLC25A48 FBXO3 PPIL2 LRRC37A SNRPA SSR1 MED20 C16orf46 PAQR7 LILRB3 RAMP3 FCHSD1 F10 HLA-DQB1 NR0B1 CCL5 CHD1L CCDC22 FRMD4B MED19 WDR24 OSTC TMEM221 IER5L
CHCHD2 DOK4 SHC3 SULT2B1 B4GALNT2 LSR MRPL13 ZNF207 CMTM1 DNASE1L2 PROK2 SCUBE2 NANS CCL2 PRB3 FAAP24 CDH12 GABRE PBXIP1 SEMG1 SLC67A1 NME2 CFAP126 RDH16 INHA
ST3GAL1 PCDHB15 ACOX2 CCDC178 LAMC2 CFAP68 PHLDB3 COX4I1 UPK3A MAK16 SV2C TMX1 LCP1 ANGPTL6 UQCR10 C2CD4D EFCAB3 RTRAF CADM3 RNPC3 ATP6V0A2 EFNB1 ACRBP RBL1 CFAP221
KCTD4 GPAT3 MAZ C16orf86 MROH1 SYBU PRDM13 FEN1 LRRC73 PPIB USP50 TCP11L1 CFAP100 FKBP1A PYCR3 RPS19 RACK1 MLC1 LONRF3 LMF1 BTNL9 SPAG4 ENPP2 MKX C20orf204
SLC7A4 CD300A FAM3B TRMT1L MYO15A TOR1AIP2 ATG4A FAU CDKL4 EXOSC7 MAU2 IDH3G RPL10 GDPD5 HOPX FRS3 SDHAF3 TSKS TBC1D28 TUB MATN4 TSGA10IP SCNN1D P4HTM RASGRP4
PHOSPHO1 LEP GPX1 RAD54B CCDC15 PPIH PLB1 QKI HARS2 F3 SLC2A2 CD81 ZMYND12 GAB4 TST FOXI3 C1orf54 ZNF624 SP6 ILDR1 COX16 CNGB3 TNC RPS8 GPR139
PMFBP1 ZNF184 RPS13 RPL41 CPZ EEF1A1 FAM156A CNTFR RPL17 GLA IDUA ECM1 SFTPD ADAMTS5 HSD17B4 CPHXL2 DDX46 JAK3 TUBA4B ZNF281 EIF4A1 RS1 CALY RSPH14 IL23A
C17orf107 PDZD9 NRG4 NMUR2 CCDC27 RRAGC OGDHL SEMA3G BCO1 MZB1 FUBP3 CASP10 SRGAP2 LTC4S TADA2A GOLGA8H HSD17B14 GBA3 SLC7A5 RPS15 TTLL13 FLT4 TNFSF9 CPN1

Silenced gene: SEC61B
